BRD-K15567136_PAPAVERINE HYDROCHLORIDE_VCAP_6.0_h_10.0_um
Homo sapiens, Harmonizome dataset LINCS L1000 CMAP Signatures of Differentially Expressed Genes for Small Molecules

Set type: small molecule perturbation
Association: gene-small molecule associations by differential expression of gene following small molecule perturbation
Measurement: gene expression by L1000 assay

Increased expression (18):
- 1060P11.3
- CCK (cholecystokinin)
- CELF2 (CUGBP Elav-like family member 2)
- GATA6 (GATA binding protein 6)
- GPM6A (glycoprotein M6A)
- IDH2 (isocitrate dehydrogenase (NADP(+)) 2)
- KANK1 (KN motif and ankyrin repeat domains 1)
- MME (membrane metalloendopeptidase)
- OLFM4 (olfactomedin 4)
- PGGHG (protein-glucosylgalactosylhydroxylysine glucosidase)
- PTN (pleiotrophin)
- S100A8 (S100 calcium binding protein A8)
- S100A9 (S100 calcium binding protein A9)
- SOX9 (SRY-box transcription factor 9)
- SSBP2 (single stranded DNA binding protein 2)
- TFPI2 (tissue factor pathway inhibitor 2)
- TPSAB1 (tryptase alpha/beta 1)
- TPSB2 (tryptase beta 2)

Decreased expression (24):
- ADGRG2 (adhesion G protein-coupled receptor G2)
- AKR1C1 (aldo-keto reductase family 1 member C1)
- AKR1C2 (aldo-keto reductase family 1 member C2)
- AKR1C3 (aldo-keto reductase family 1 member C3)
- ALCAM (activated leukocyte cell adhesion molecule)
- ALDH3A1 (aldehyde dehydrogenase 3 family member A1)
- CBR3 (carbonyl reductase 3)
- CCNE2 (cyclin E2)
- CDC20 (cell division cycle 20)
- COL10A1 (collagen type X alpha 1 chain)
- FABP4 (fatty acid binding protein 4)
- FXYD3 (FXYD domain containing ion transport regulator 3)
- GCH1 (GTP cyclohydrolase 1)
- HMGCS1 (3-hydroxy-3-methylglutaryl-CoA synthase 1)
- HSPA8 (heat shock protein family A (Hsp70) member 8)
- MFAP5 (microfibril associated protein 5)
- NAAA (N-acylethanolamine acid amidase)
- POSTN (periostin)
- SCD (stearoyl-CoA desaturase)
- SCGB2A1 (secretoglobin family 2A member 1)
- TAGLN (transgelin)
- TBC1D8 (TBC1 domain family member 8)
- TIMP3 (TIMP metallopeptidase inhibitor 3)
- TMCO1 (transmembrane and coiled-coil domains 1)
